Gene set: BC-09-XN48_0.01uM
Species: Homo sapiens
Database: Harmonizome dataset NIBR DRUG-seq U2OS MoA Box Gene Expression Profiles
Description: Dose=0.01uM, 2-[[(1S,2R)-2-[4-[(4-chlorophenyl)methoxy]phenyl]cyclopropyl]amino]-1-(4-methylpiperazin-1-yl)ethanone, KDM1A/B targeting KDM1A (Novartis, 90654152)
Link: https://pubchem.ncbi.nlm.nih.gov/compound/90654152
Set type: drug perturbation
Association: gene-drug perturbation associations by differential expression of gene following drug perturbation
Measurement: gene expression by RNA-seq

Increased expression (4):
RPL35 SNRPB COX4I1 TIMM13

Decreased expression (3):
SPARC, GLO1, SRSF3
